Organism: Homo sapiens
Source: Enrichr library Ligand Perturbations from GEO
Set type: genes differentially expressed after treatment with a ligand
Resource: http://www.ncbi.nlm.nih.gov/geo/

Up-regulated or higher (307):
ATP5PB, RPS19, NDUFS5, PDHB, ATP5IF1, PTRH2, MRPS18C, MED13L, CCZ1B, NDUFAB1, SLC35E4, RPS3, RPS16, RPL13, RTRAF, RPL31, COX6C, EIF3J, UBE2S, H3-5, TIMM13, RPL36, PRPF6, DOK7, SNRPE,
AHSA1, ZNHIT1, RPS2, H2AZ1, RPS15, SOD1, SAMM50, CCNI, NUDT5, SRSF7, POLR2F, PABPC1, CMSS1, RPL41, SNHG5, RPL35A, RPSAP52, EIF4A1, PWP1, NME2, POLR2L, TMX1, RPLP0, YIF1A, DDX39A,
CLPP, CABLES1, EMC6, SLC25A3, PSMC1, AP3D1, ATP5PD, ADGRG1, PSMD14, MRPL13, COMMD8, SELENOW, RPS13, RACK1, CCT3, SEC61B, COX6B1, RPL3, KGD4, RPL19P12, NUCLEOLIN, RPL13A, SEPTIN9, RPL37A, BOLA2B,
PIR, DHRS2, RPL38, PPIB, RPL17, FKBP2, MTCH1, PSMA2, CCNB1, EPRS1, MRPL41, SUGT1, ASNS, SMN1, ATP5MK, NDUFB10, CDCA8, TIMM17A, ANKK1, EIF3E, DYNC1H1, CEBPB, NPM3, XRCC6, NME1,
ATF4, MRPL21, MRPS12, NDUFA11, EEF1G, H3-3A, CXCL14, UQCC3, SSRP1, PTTG1, CCT2, RRP36, COX17, RAB5IF, ANAPC5, SLIRP, RGCC, NACA2, HSPA4, COPS5, MRPS25, AKR1C3, NDUFV1, POLR2G, PRSS23,
EIF3C, UBA52, TBCA, POMP, C1QBP, NOL7, RPS3A, HINT1, H4C13, ATP6V0C, RPL36AL, U2AF1, MCM7, STUB1, RBM8A, ATP1B3, MGC10814, SRP14, HNRNPM, MRPL12, TOMM7, EEF1D, GAL, RPL23A, NUDC,
RPL27, HSPD1, DROSHA, MRPS24, NTMT1, RPL6, KLC3, CCT5, LONP1, BIRC5, DNAJC9, RPS29, TUFM, CHCHD2, PHB2, KIF2C, RPLP2, KPNA2, PSMA6, SNHG8, LAGE3, TOMM5, RPL18, RPL23, TCP1,
BAG1, ATP5MF, HPS6, MRPS34, RGS10, KRT19, RPS4X, MRPL20, STRA13, RPL35, RPL19, LOC100505502, FBL, RPS24, RPL27A, ANXA1, PSMB5, RPS7, NPM1, COXFA4, NDUFC1, HMGB1, NOP53, RPL18A, MRPL19,
NOP16, PSMC2, NCAPG, RPS11, RPL32, MRPS2, COX5B, NAA38, FHL2, RPIA, HYPK, SSB, LDHB, RARS1, MIF, LSM5, UXT, RPS10, ATP5MC2, DDX47, RPL22L1, IER5L, EIF3A, RPSA, MYL6B,
MRPL18, COPS3, MRPL47, NDUFA8, MPST, YWHAQ, ARPC2, PSMB1, TKT, BTF3, CLTA, RPL14, DBI, ELOC, PNP, RPS20, CSE1L, HSP90AA1, APRT, RPS15A, UQCR10, RPL8, H1-2, TOP2B, MRPL14,
MRPL57, RPL10A, CCT7, RPS25, JPT1, PRDX1, RPS6P6, PSMA5, SRSF3, RPL12, VAMP8, RPS28, QSOX1, EIF3D, TXNL1, RPS17, DAP3, EBNA1BP2, ATP5F1E, SRSF5, UBE2T, NHERF1, SEM1, RPL34, NDUFV2,
ODC1, MRPL32, ELAC2, CCT4, GTF3A, GGCT, FADS1, LBR, PSMD7, NOP58, EIF4E2, MZT2B, UBB, CSRP2, RPL4, RPL5, H4C3, GADD45GIP1, HSP90B1, SDF2L1, SNRPD2, PSMA7, ZNF525, DNAJA1, HMBS,
ATP5PO, CBX3, EIF4EBP1, RPL39, LTA4H, RPS26, DDT

Down-regulated or lower (293):
ACADVL, ACTB, ACTG1, ADM, ADRA2C, AGAP3, AJAP1, ALDOA, ALYREF, AMOTL2, ANAPC16, ANXA11, ANXA2, ARHGAP33, ARPC1B, ARPC3, ATP6V0B, BAALC, BBC3, BCAM, BEX3, BHLHE23, BMP8B, C19orf73, CACNA1E,
CACNA1I, CALM2, CASKIN1, CASP8, CAVIN1, CBX7, CD4, CD63, CDC42EP5, CDH1, CDH3, CDK2AP1, CDKN2A, CEBPA, CHP1, CHST14, CKB, CLDN7, CLIC1, CMIP, CNPY2, COX4I1, COX6A2, CRHR2, CRLF1,
CRTC1, CYB5R3, CYP51A1-AS1, DDIT4, DDR1, DDX5, DGCR2, DHCR7, DLGAP3, DNM1P35, DRD4, DYNLL1, EDARADD, EEF1A1, EEF2, EIF1, ELFN1, ELOB, EMP1, EN2, ENO1, EPOP, EXOC3L2, F11R, FAM131C,
FAM193B, FAM234A, FAU, FBRSL1, FBXL17, FCRLB, FGF3, FHIT, FLJ22184, FOXQ1, FSTL1, FTH1, FTHL17, GAA, GALR3, GAPDH, GAPDHP62, GBP6, GCN1, GDF15, GLI4, GNAS, GNG11, GPI, GPR150,
GPR153, GRIN2D, GRN, GSTM1, GSTM3, GSTP1, GUK1, GUSB, H2AZ2, H3-4, HCN2, HCN4, HEBP1, HERPUD1, HES7, HEXIM1, HLA-B, HLA-C, HLA-G, HMGN2, HMGN2P46, HS6ST1, HSD17B2, HTRA1, ID1,
IER2, IER5, IFITM1, IFITM2, IFITM3, IFITM4P, IFITM5, IGFBP2, INAFM1, JDP2, KIAA2012, KLF16, KLK3, KMT2C, KRT18, KRT5, KRT8, KRTAP2-4, LAMB2, LAPTM4A, LASP1, LBX1, LCE1A, LCE1C, LCE1D,
LCE5A, LGALS1, LINC00304, LINC02076, LMNB1, LOC100130331, LOC644936, LOC649294, LRP3, MCM3, MDK, MRPL51, MT1A, MT1L, MT1X, MT2A, MYH9, MYL12A, MYL6, MYPOP, NAXE, NELFE, NEU1, NFE2L1, NHSL3,
NIBAN2, NKD2, NPAS3, OAZ1, OGFR, P4HB, PALM2AKAP2, PARP10, PCBP1, PCSK1N, PDIA6, PEBP1, PFKP, PFN1P2, PGAM1P5, PGK1, PHLDA2, PHOX2A, PIEZO1, PIGT, PKN2, PLK2, PODXL, POP7, POTEE,
POTEF, POU3F3, PPDPF, PPIAP30, PRAG1, PRNP, PRR5, PRR7, PSAP, PSMB4, PSMB6, PSME1, PTMS, RAB34, RABAC1, RAN, RCOR2, RNF187, RPL10L, RPL13AP3, RPLP0P2, RPLP1, RPS10P7, RPS12, RPS14,
RPS18, RPS23, RPS2P32, RPS2P45, RPS6, RPS8, RTN3, S100A10, S100A13, S100A6, SARNP, SEC13, SELENOH, SERF2, SF3A2, SHISA4, SHROOM3, SIK1, SLC2A14, SLC48A1, SMARCC2, SMOC2, SMR3B, SNORA78, SOX3,
SPATA2L, SPINT2, SPPL2B, SPSB4, SSR2, SURF4, SYCE1L, SYN1, TADA3, TBC1D10B, TFPI2, TK1, TM7SF2, TMEM106C, TMEM125, TMEM158, TMEM175, TMEM184B, TMEM205, TNFAIP2, TNFRSF12A, TNNC1, TNRC18, TPSG1, TPT1,
TRMT112, TRMT5, TSPAN1, TSPAN10, TSPAN3, TUBA1A, TUBA1B, TUBA1C, UBC, UCN2, UQCRC1, UQCRQ, UTS2R, WDR6, WLS, WNT6, ZNF579, ZSCAN10

Gene set: estradiol_human_endometrial cancer cells_GSE56946_ligand:218
Study: GSE56946
